Organism: Homo sapiens
Source: Harmonizome dataset Tahoe Therapeutics Tahoe 100M Perturbation Atlas
Set type: drug perturbation
Association: gene-drug perturbation associations by differential expression of gene following drug perturbation
Measurement: gene expression by RNA-seq

Increased expression (100):
- NAMPT (nicotinamide phosphoribosyltransferase)
- FAM13A (family with sequence similarity 13 member A)
- HSPA5 (heat shock protein family A (Hsp70) member 5)
- ELL2 (elongation factor for RNA polymerase II 2)
- ERO1A (endoplasmic reticulum oxidoreductase 1 alpha)
- COL6A3 (collagen type VI alpha 3 chain)
- ATP13A3 (ATPase 13A3)
- MORF4L2 (mortality factor 4 like 2)
- TENT2 (terminal nucleotidyltransferase 2)
- HILPDA (hypoxia inducible lipid droplet associated)
- B2M (beta-2-microglobulin)
- TENT5A (terminal nucleotidyltransferase 5A)
- DLG1 (discs large MAGUK scaffold protein 1)
- AVL9 (AVL9 cell migration associated)
- LOX (lysyl oxidase)
- ERRFI1 (ERBB receptor feedback inhibitor 1)
- GNAI3 (G protein subunit alpha i3)
- ARRDC3 (arrestin domain containing 3)
- HYCC1 (hyccin PI4KA lipid kinase complex subunit 1)
- DSCAM (DS cell adhesion molecule)
- TMSB10 (thymosin beta 10)
- ITCH (itchy E3 ubiquitin protein ligase)
- HOOK2 (hook microtubule tethering protein 2)
- SQSTM1 (sequestosome 1)
- AFF4 (ALF transcription elongation factor 4)
- RYBP (RING1 and YY1 binding protein)
- ZNF292 (zinc finger protein 292)
- PAG1 (phosphoprotein membrane anchor with glycosphingolipid microdomains 1)
- SKIC3 (SKI3 subunit of superkiller complex)
- LIMS1 (LIM zinc finger domain containing 1)
- SRP54 (signal recognition particle 54)
- KCNMA1 (potassium calcium-activated channel subfamily M alpha 1)
- FNDC3B (fibronectin type III domain containing 3B)
- BHLHE40 (basic helix-loop-helix family member e40)
- SPAG9 (sperm associated antigen 9)
- GBE1 (1,4-alpha-glucan branching enzyme 1)
- UBE2D3 (ubiquitin conjugating enzyme E2 D3)
- RARS1 (arginyl-tRNA synthetase 1)
- NR3C1 (nuclear receptor subfamily 3 group C member 1)
- RICTOR (RPTOR independent companion of MTOR complex 2)
- CSDE1 (cold shock domain containing E1)
- MARCHF6 (membrane associated ring-CH-type finger 6)
- RBPJ (recombination signal binding protein for immunoglobulin kappa J region)
- MIMS1 (mitochondrial inner membrane structural 1)
- ABCA1 (ATP binding cassette subfamily A member 1)
- TPX2 (TPX2 microtubule nucleation factor)
- CTNND1 (catenin delta 1)
- KMT2E (lysine methyltransferase 2E (inactive))
- PCBP2 (poly(rC) binding protein 2)
- LMAN1 (lectin, mannose binding 1)
- NDRG1 (N-myc downstream regulated 1)
- EPS8 (EGFR pathway substrate 8, signaling adaptor)
- NFAT5 (nuclear factor of activated T cells 5)
- RPRD1B (regulation of nuclear pre-mRNA domain containing 1B)
- PRRC1 (proline rich coiled-coil 1)
- APP (amyloid beta precursor protein)
- CNOT2 (CCR4-NOT transcription complex subunit 2)
- PNISR (PNN interacting serine and arginine rich protein)
- RAB8B (RAB8B, member RAS oncogene family)
- IGFBP7 (insulin like growth factor binding protein 7)
- ENO1 (enolase 1)
- JARID2 (jumonji and AT-rich interaction domain containing 2)
- ARL6IP1 (ARL6 interacting reticulophagy regulator 1)
- ANLN (anillin, actin binding protein)
- CNOT8 (CCR4-NOT transcription complex subunit 8)
- LUC7L2 (LUC7 like 2, pre-mRNA splicing factor)
- IL6ST (interleukin 6 cytokine family signal transducer)
- SMG1 (SMG1 nonsense mediated mRNA decay associated PI3K related kinase)
- KAZN (kazrin, periplakin interacting protein)
- ZCCHC7 (zinc finger CCHC-type containing 7)
- YWHAZ (tyrosine 3-monooxygenase/tryptophan 5-monooxygenase activation protein zeta)
- ESCO1 (establishment of sister chromatid cohesion N-acetyltransferase 1)
- MYO10 (myosin X)
- ADM (adrenomedullin)
- BZW1 (basic leucine zipper and W2 domains 1)
- BACE2 (beta-secretase 2)
- GOLGA4 (golgin A4)
- BRD4 (bromodomain containing 4)
- CIRSR (corepressor of RBPJ and splicing regulator)
- PLAUR (plasminogen activator, urokinase receptor)
- HMGB2 (high mobility group box 2)
- SEPTIN10 (septin 10)
- HIPK2 (homeodomain interacting protein kinase 2)
- TRA2A (transformer 2 alpha homolog)
- TMF1 (TATA element modulatory factor 1)
- PRELID2 (PRELI domain containing 2)
- AUTS2 (activator of transcription and developmental regulator AUTS2)
- ELF2 (E74 like ETS transcription factor 2)
- DNAAF9 (dynein axonemal assembly factor 9)
- HNRNPH1 (heterogeneous nuclear ribonucleoprotein H1)
- YTHDC1 (YTH N6-methyladenosine RNA binding protein C1)
- AP1G1 (adaptor related protein complex 1 subunit gamma 1)
- CA12 (carbonic anhydrase 12)
- ESYT2 (extended synaptotagmin 2)
- RERE (arginine-glutamic acid dipeptide repeats)
- RLF (RLF zinc finger)
- SLC25A37 (solute carrier family 25 member 37)
- CDK19 (cyclin dependent kinase 19)
- USP9X (ubiquitin specific peptidase 9 X-linked)
- PID1 (phosphotyrosine interaction domain containing 1)

Decreased expression (100):
IGFBP3, GAPDH, FN1, POTEF, CXCL8, F3, ASPH, TRIO, GLIS3, UBC, ZBTB20, COL1A1, HMGA2, SEPTIN7, CDK6, TNS3, PHLDA1, HLA-C, AHNAK, TMEM158, HLA-B, ANKIB1, CALD1, TIMP1, DCBLD2,
VEGFA, TPM4, PDLIM5, SERPINE2, CUX1, CDH13, TANK, NCOR2, VEGFC, ACTG1, SEMA3A, TGFBI, CENPF, MPRIP, NUCKS1, KTN1, FAT1, PKM, NAV1, CCND1, CCNI, DDX17, AKT3, SMURF2, ROBO1,
STARD13, RPL28, LPP, LAMC1, DSTN, COL7A1, WWTR1, PLOD2, SOX5, KHDRBS1, CRIM1, MGLL, KIF2A, RNF216, ATP2A2, MSN, TSC22D2, KLF12, MKLN1, TMX3, RND3, BAZ1B, IBTK, HDLBP, ATXN1,
INHBA, ENO2, SLC6A8, ITFG1, EIF4G3, LARP1, PTGES2, NECTIN3, TEAD1, AHCYL1, MTPN, SMG6, ZC2HC1A, PTPRG, EFNA5, AAK1, INTS6, IFIT2, TIMP2, MARCKS, MT1X, DPYSL2, LOC112694756, WASF2, UBAP2

Set: Tetracycline (hydrochloride)_SW 1088
Tetracycline (hydrochloride) perturbation in SW 1088 cell line (Tahoe Therapeutics)
